# HIF-1alpha depletion GDS2760 mcf7:118

Organism: Homo sapiens
Source: Enrichr library MCF7 Perturbations from GEO
Set type: genes differentially expressed in MCF7 cells after a perturbation
Resource: http://www.ncbi.nlm.nih.gov/geo/

Up-regulated or higher (323):
AARS1, ACTG1, AHSA1, AIMP2, AK3, AKR1C1, AKR1C2, AMD1, ANAPC13, ANP32B, ANXA7, AQP3, ARF4, ARL6IP1, ARPC1A, ARPC1B, ARPC5L, ATF4, ATIC, ATP1B3, ATP5F1A, ATP5F1B, ATP5F1C, ATP5MC3, ATP5MG,
ATP5PB, ATP6V0B, ATP6V0D1, ATP6V1E1, ATXN7L3B, B4GALT5, BCAS2, BEX3, BOD1, BUD23, BZW2, C1QBP, C2orf69, CA2, CACYBP, CALM2, CAP1, CCNB1IP1, CCND1, CCNG1, CCT2, CCT3, CCT4, CCT5, CCT6A,
CCT7, CD63, CD9, CDC123, CDC25B, CDCA4, CDK2AP1, CDK4, CEP20, CERS2, CFL1, CHCHD10, CHCHD2, CHCHD3, CMC2, COPS3, CORO1C, COX7A2L, CS, CYC1, CYCS, DBF4, DBI, DCAF13, DCPH1,
DCTPP1, DCXR, DDX21, DDX39A, DDX5, DHX15, DIABLO, DNAJA1, DPM1, DSTN, DUT, EEF1B2, EIF3CL, EIF3E, EIF3H, EMC8, ENOPH1, EPS8, ERH, ETF1, ETFA, FBP1, FDFT1, FDX1, FTH1,
FTL, G6PD, GARS1, GCH1, GCSHP5, GGCT, GHITM, GLO1, GLRX2, GLRX5, GNPDA1, GOLPH3, GPHRA, GPHRB, GRB2, GSKIP, GTPBP4, GYG1, H2AZ1, HMGB1, HMGB2, HMGB3, HMGCS1, HMGN2, HMOX1,
HNRNPAB, HNRNPD, HSPA1B, HSPA4, HSPA5, HSPA8, HSPD1, HSPE1, HSPH1, HYOU1, IARS1, ID1, IER5, ILF2, IMP4, IRAK1, ISOC1, KARS1, KLC2, KPNA2, LAPTM4B, LBR, LTAP1, M6PR, MAPRE1,
MARS1, MCM3, MCM7, METRNL, MMADHC, MRPL14, MRPL15, MRPL27, MRPL3, MRPL9, MRPS23, MT-ND3, MTHFD1, MTHFD2, NAA50, NARS1, NCOA3, NCOA4, NDUFAB1, NDUFB9, NDUFS3, NDUFS6, NGRN, NHERF1, NHP2,
NME1, NME1-NME2, NOB1, NOL11, NPM1, NQO1, NUCLEOLIN, OAZ1, PA2G4, PARK7, PARP1, PCMT1, PCNA, PFDN2, PHB2, PHLDA2, PNP, PNPT1, POLR2G, POLR2K, PPA1, PPIA, PPIF, PPM1D, PPM1G,
PPP1CA, PPP1CC, PPP2CB, PPP3CA, PPP4C, PRC1, PRDX1, PRMT1, PRPF19, PRR13, PSMA4, PSMA6, PSMA7, PSMB1, PSMB4, PSMB5, PSMB6, PSMB7, PSMC1, PSMC5, PSMD12, PSMD14, PSMD2, PSMD6, PSMD8,
PSME2, PSMG1, PTGES3, PTRH2, RAB10, RAB8A, RAD51C, RAP1B, RCC2, RCN2, RFK, RNF114, RNF139, RNPS1, RPL12, RPL13A, RPL22L1, RPL24, RPL30, RPL36AL, RPL41, RPL7L1, RPL8, RPLP0, RPS13,
RPS15, RPS2, RPS23, RPS26, RPS7, RPSA, RRM2, RRP1B, RSL24D1, RTRAF, RUVBL1, SAC3D1, SAP18, SBDS, SEC11A, SEC13, SELENOS, SKA2, SLC1A5, SLC25A3, SLC25A32, SLC25A5, SLC25A6, SLC35B1, SLC39A6,
SLIRP, SLX1A, SMARCD2, SNRPD1, SNRPD3, SNRPE, SNRPG, SOD1, SQLE, SRM, SRSF2, SSR2, STARD7, STIP1, STRAP, SUMO2, SYAP1, SYNGR2, TALDO1, TAX1BP3, TDG, TKT, TMA7, TMBIM6, TMED2,
TMEM183BP, TMEM64, TOMM5, TPD52L1, TRMT112, TUBA1B, TUBA1C, TUBD1, TUBG1, UBB, UBE2S, UBE2T, UFD1, UGDH, UHRF1, UNG, UQCRFS1, WWP1, XPOT, XRCC5, YTHDF1, ZNF367, ZNF706

Down-regulated or lower (277):
ADIPOR1, ADM, AK4, ALDOA, ALDOC, ANKRD37, ANXA2, ARL6IP5, ARLN, ARPC3, ARRDC4, ATP1B1, ATP5PD, BCKDK, BHLHE40, BIK, BNIP3, BNIP3L, BSPRY, BTG1, C17orf58, CA9, CAV1, CCN5, CCNG2,
CD164, CDIPT, CDKN1B, CELSR2, CITED2, CKB, CLDN3, CLIC3, CLK3, CLNS1A, COX16, COX5A, COX6C, CRIP2, CTSD, CXXC5, CYB5A, DARS1, DCAF6, DDIT4, DDR1, DDT, DDX41, DEK, DHX40,
DNAJB6, DPCD, DPYSL2, DSP, DYNLL1, DYNLT3, EEF1A2, EFNA3, EGLN3, EGR1, EIF4H, ENO1, ENO2, ERO1A, ERRFI1, FAM110C, FAM162A, FOS, FXYD3, GABARAP, GAPDH, GBE1, GDI2, GLRX, GNB1,
GPI, GPRC5A, GREB1, GYS1, H19, H2AC19, H2BC5, HACL2, HAGH, HCFC1R1, HIF1A, HILPDA, HIPK1, HK1, HK2, HLA-A, HLA-B, HLA-C, HLA-DRB5, HMG20B, HNRNPUL1, HSPB1, IARS2, ID2, IER3,
IGFBP3, IGFBP4, IGFBP5, INSIG2, INTS13, ISG15, ITM2B, ITPRID2, JPT1, JUNB, JUP, KDM5B, KLF10, KRT17, KRT19, KRT8, LAPTM4A, LASP1, LDHA, LGALS1, LOC100288985, LOC93622, LOXL1, LOXL1-AS1, LXN,
MAP2K1, MAPK6, MARCKSL1, MEA1, MIF, MIR1244-3, MKNK2, MLF2, MRGBP, MSANTD3, MSMO1, MT-CO1, MT-CO2, MT-ND4, MT1X, MT2A, MUC1, MXD1, MXI1, NDRG1, NDUFC1, NME4, NME7, NOL3, NR2F2,
NRAS, OST4, P4HA1, P4HA2, P4HB, PABPC3, PAICS, PAM, PCAT6, PCBP1, PDCD10, PDIA6, PDK1, PDLIM1, PDXK, PEDS1, PFDN4, PFKFB3, PFKP, PGAM1, PGK1, PGRMC2, PKM, PLOD2, PNRC1,
POFUT4, POLE3, POLR2H, POR, PPDPF, PPIL3, PRDX2, PRDX4, PRPF8, PRR11, PRSS8, PSME1, PTMA, PTMAP5, PTTG1IP, PYGL, QSOX1, RAB13, RAB6A, RABGAP1, RAN, RBCK1, RBPJ, RNF149, RNF181,
RNF183, RPL26, RPL29, RPL36, RPS8, RRAGA, RRM1, RTL8C, RTN3, S100A10, S100A11, S100A16, S100A4, S100A6, S100A7, S100P, SCD, SDC4, SEC31A, SEC61G, SET, SETD7, SETP4, SFXN3, SH3GL1,
SLC25A1, SLC38A2, SLC3A2, SLC7A5, SMS, SNHG19, SRP9, SRSF9, STARD10, STAU1, SYTL2, TCEAL4, TFF1, TFF3, TMEM123, TMEM14A, TMEM14B, TMEM14C, TMEM258, TMEM45A, TMSB10, TMX1, TPBG, TPD52, TPI1,
TPT1, TSTD1, TUBA1A, TUBB3, TUBB6, TUG1, TXNDC12, TXNIP, UBA1, UBC, UBE2E1, UBE4A, ULK1, UQCRB, UQCRH, VDAC1, VEGFA, VKORC1, VMP1, WDR45B, WDR54, YWHAE, YWHAZ, ZFP36L2, ZNF185,
ZNF395, ZNF511

Study: GDS2760
